Gene list: ATP1B3
Species: Homo sapiens
Database: Harmonizome dataset LINCS L1000 CMAP CRISPR Knockout Consensus Signatures
Description: ATPase, Na+/K+ transporting, beta 3 polypeptide. The protein encoded by this gene belongs to the family of Na+/K+ and H+/K+ ATPases beta chain proteins, and to the subfamily of Na+/K+ -ATPases. Na+/K+ -ATPase is an integral membrane protein responsible for establishing and maintaining the electrochemical gradients of Na and K ions across the plasma membrane. These gradients are essential for osmoregulation, for sodium-coupled transport of a variety of organic and inorganic molecules, and for electrical excitability of nerve and muscle. This enzyme is composed of two subunits, a large catalytic subunit (alpha) and a smaller glycoprotein subunit (beta). The beta subunit regulates, through assembly of alpha/beta heterodimers, the number of sodium pumps transported to the plasma membrane. The glycoprotein subunit of Na+/K+ -ATPase is encoded by multiple genes. This gene encodes a beta 3 subunit. This gene encodes a beta 3 subunit. A pseudogene exists for this gene, and it is located on chromosome 2. [provided by RefSeq, Jul 2008] (NCBI Entrez Gene Database, 483)
Link: https://ncbi.nlm.nih.gov/gene/483
Set type: gene perturbation
Association: gene-gene associations by differential expression of gene A following perturbation of gene B
Measurement: gene expression by L1000 assay

Increased expression (249):
DNAJA3, CXCL14, RTN2, IDO1, TFPI, SELENOP, OLFM1, SSBP2, CHI3L1, CLEC2B, TNC, GGH, CD59, C1QA, MB, DLK1, ADAMDEC1, CNN3, ARID4A, SNX7, LYZ, HPGD, ITGAE, CPA3, FGFR3,
COL4A5, CD36, DNASE1L3, SLC47A1, PER3, SUB1, IGFBP4, CXCL9, DNMT3B, FRZB, SAMSN1, DUT, CRIP2, TMEM158, TXNDC9, A2M, SEPTIN10, NIBAN1, MMP12, LAPTM4B, DEFA4, CA2, CD40, P3H2, THBD,
LOX, HINT1, RPA3, LAPTM5, LST1, BIRC5, RPS4Y1, PKM, H1-0, CLC, CPVL, LGALS13, APOBEC3B, CADM1, PCLAF, RCN2, KAZN, HHEX, CALML3, SRC, TRMT5, BMP4, MAN2A1, PLS3, LITAF,
VCAM1, MANSC1, SRP9, DCUN1D4, SLC5A6, HBD, SOSTDC1, SDC2, MDFIC, NUSAP1, VBP1, PDLIM1, TMX1, AKR1B1, ADAM28, PDLIM3, RNASE1, MAD2L1, GBP1, SCD, NNMT, TMED7, RGS1, DCK, LSM5,
CD2, TOR1A, IRX5, EIF4E, ZBTB18, CEL, GSTM3, NES, MCTP1, NAV2, ENPP4, PKIA, NUDT21, BCL2, TNFSF10, ACTR3, SPTSSA, MFAP2, INSM1, PMP22, LEPR, PGAM1, LPAR6, APOC2, HMGN2,
HS2ST1, ID1, FST, PRDX2, COPS4, PCSK1, MMP9, CHIT1, SLC2A4RG, SV2A, SIRT3, CD48, TSPAN5, COL1A2, BEX3, GNG10, PLOD2, FAM162A, HADHA, CA4, CLCA1, EGLN3, TMEM165, CAVIN2, SNX10,
PADI2, GATM, TCEAL1, TCEAL9, LRRC40, PRKACB, SZRD1, PRG2, FOXM1, STMN2, PLEK, FSTL1, LTBP1, SST, FABP7, TIMM22, STOM, TSPAN7, ENO1, HDAC6, CYFIP1, AMD1, IFITM1, LRP2, EFHC2,
GPC3, DNAJC15, PLAT, SRGN, AIMP1, TMEM14A, ABHD6, COX7B, PRIM1, CASP1, RMI1, HAT1, EHD2, PARP16, CTNNBIP1, GIMAP5, NELL1, NDUFB6, CYP27A1, TPM4, PSIP1, CAMP, PDIA3, ACTA1, GTPBP8,
LGALS1, TACC1, SPINK2, MAPK6, GIMAP4, CLCA4, PHACTR2, DHCR7, GNG12, SLC25A24, FBXO3, CDK1, MS4A12, MAGT1, ACADM, ZEB1, UBE2N, ITGB3BP, GFOD3P, F3, NDUFA6, NTS, HNMT, ACSS3, APOBEC3G,
POLE3, CBX3, SELL, GPR37, CD302, AIF1, TYROBP, RPN2, SERPING1, C1QB, SUMO3, GIMAP6, FCMR, CRLF1, KRT1, NPM3, SEC23A, CAPZA2, FAM234B, GUCY1B1, ACAT2, CDCA4, MAP2K6, COMMD8

Decreased expression (247):
HSPA1A, KRT14, INHBA, CXCL8, SPRED2, CDKN1A, MAGEA3, KLK10, GAS6, WDR7, THBS2, DIPK1A, EGR1, BTG2, KLK11, TSPAN8, MMP1, GPRC5A, TNFAIP3, CLEC11A, ASS1, SPINK1, SERPINB2, SLC1A1, CHIC2,
CXCL5, LAMC2, TNFRSF10B, MVP, LCN2, HMOX1, SLC12A2, HSPH1, MAGEA12, CXCL1, PLAAT3, CPT1A, CCL20, ZBED2, ZNF165, ZNF318, SFRP4, IRS2, ODC1, AREG, H2BC12, FIS1, ALDH3B1, PNMA8A, SLC2A6,
MSLN, CFB, ADAMTS1, NT5E, INPP4B, HSPA6, H2BC5, HMGCS1, TIPARP, MFAP5, MYRF, CD55, NARS1, GATA6, LTBP2, ANO1, EPCAM, DSP, KRT7, RBM47, AHSA1, POU2AF1, PMAIP1, NUDT9, PSMB8,
DNAJC2, RAMP1, BIK, SOX4, JMJD6, OSBPL1A, FHL2, SCG5, CALB1, EIF6, MAGEA1, PICALM, SLPI, OGA, MBD2, TAP1, DNAJB1, PHLDA2, PCSK5, FXR1, SPR, KLHL24, ITM2C, KLK6, LIPG,
GSTP1, TM4SF4, ZMAT3, RRAD, FILIP1L, KIAA0040, CRIP1, CRYAB, COL14A1, BHLHE41, TRIM29, NDUFV1, METRN, MUC5B, MYOF, SORL1, CYBA, NEAT1, MYB, S100A8, WT1, IER5, IPO13, TFF1, OSR2,
ADAMTS5, ANXA1, FOXD1, S100A14, ADO, UPP1, EIF5, OAS3, EFNA1, SART1, ISLR, ZDHHC11, IRS1, DEFB1, SNHG32, LGALS4, APOD, GPRC5B, SNF8, DCN, RFTN1, PALLD, APOLD1, CXCL2, SELE,
MX1, SERPINB5, TM9SF3, KLK5, DHRS2, ABHD4, HERC6, GPX7, HSPA4L, UBE2L6, SMAD7, FEZ1, TPP2, KMT5B, GADD45A, DDB2, MBNL2, TMPRSS4, FKBP11, MZB1, S100A11, ALDH5A1, VPS4B, VCAN, SAV1,
ZFP36, IFI27, POLDIP2, IL1B, LAMA2, SCUBE2, COL16A1, POLR2J, IGF1R, CYP1B1, SQSTM1, KRT18, RFX5, ELF3, PIP, NME3, PTHLH, PENK, NID2, PPIE, SOBP, SLC31A2, KLF2, GARS1, EHD3,
TP53I3, PPFIA1, PRSS23, PDGFRL, RRS1, TRIM22, SERINC5, VPREB1, BID, RAPGEF5, MSMB, ZC3H12A, SEMA3C, ADD3, IGF1, CXCL3, UBE2H, WDR45, SS18, SUGCT, CX3CR1, LRP4, GPX4, HSP90AA1, KLF6,
GNL2, CST1, TGFA, JAK1, LAMB3, PBK, CHMP2A, GAB2, SYT1, PLCB4, DUSP10, ITSN2, DOHH, NEK9, CARD10, LMCD1, SF3B2, LIMK2, UBE2Q1, SEM1, PARP12, AKIRIN1
